AA-24-UO04_1uM
Homo sapiens, Harmonizome dataset NIBR DRUG-seq U2OS MoA Box Gene Expression Profiles

Dose=1uM, 3-(1-methylpiperidin-4-yl)-1H-indol-5-ol, HTR1E agonist;HTR1F agonist targeting HTR1E, HTR1F (Novartis, 2438)

Link: https://pubchem.ncbi.nlm.nih.gov/compound/2438
Set type: drug perturbation
Association: gene-drug perturbation associations by differential expression of gene following drug perturbation
Measurement: gene expression by RNA-seq

Increased expression (49):
RPS18, RPL18A, GNG5, RPS14, MYL2, SRMS, RRP9, MAGED1, UQCR10, UBE2C, ZSCAN5B, ATOX1, TMEM147, PRAF2, SEC61A1, COX8A, PTOV1, ZNF90, KRT81, MANBAL, TUBB, SNRPB, PPP2R1A, BSG, LMNA,
HSPB1, RPL28, NCSTN, CTSD, POLR2L, COPS8, MFAP2, AP2S1, RPL15, ARF5, CCT7, TECR, PPP1CA, NDUFA3, EEF1A2, TAGLN2, RABAC1, KRT17, RAD9A, EIF5AL1, WASF2, ATP5ME, MVP, URGCP-MRPS24

Decreased expression (64):
RPL30, RPL4, RPL34, LDHB, RPL3, RPS8, RPL12, RPS17, ACTG1, RPL7A, RPS23, ATP5PO, TSEN34, RBBP7, JPT1, CDK2AP1, RPL11, PROCR, GTF2A2, NME1-NME2, RPS27A, VIM, TMEM138, RPS10, PIP5K1A,
TRIP12, TPST1, RACK1, EIF3I, SLAIN2, ATP5PF, CHCHD2, RPS26, RPL23, LAMTOR5, RPS12, MFF, XAGE1A, RPS20, STMN1, RPL9, MTCH1, KRT10, RPL27A, NREP, TPGS2, CCNG1, COX7A2, CTSB, HINT1,
S100A10, EEF1D, DNAJC10, ATP5F1B, RPL27, COA4, NADK2, YBX3, CLPTM1L, COX6C, UQCC2, CYTH3, MAGEA3, EXOC5
